Organism: Homo sapiens
Source: Harmonizome dataset NIBR DRUG-seq U2OS MoA Box Gene Expression Profiles
Set type: drug perturbation
Association: gene-drug perturbation associations by differential expression of gene following drug perturbation
Measurement: gene expression by RNA-seq

Increased expression (3):
- BUD31 (BUD31 spliceosome associated protein)
- PPDPF (pancreatic progenitor cell differentiation and proliferation factor)
- TNNT1 (troponin T1, slow skeletal type)

Gene set: AA-77-RI81_1uM
Dose=1uM, Haloperidol, Dopamine D2 receptor inverse agonist;ADRA1B antagonist;Dopamine D3 receptor inverse agonist targeting ADRA1B (Novartis, 3559)
Link: https://pubchem.ncbi.nlm.nih.gov/compound/3559
